Organism: Homo sapiens
Source: Enrichr library L1000 Kinase and GPCR Perturbations
Set type: genes differentially expressed after knockdown, knockout, mutation or overexpression of the named gene
Resource: https://clue.io/

Up-regulated or higher (300):
ABHD6, ACVR1B, ADAM2, ADAM3A, ADGRB3, ADRA1D, AFDN, AFF2, AGRP, AIRE, AKAP8L, AKIRIN2-AS1, AMOT, ANKS1B, AQP6, ARHGEF5, ARIH1, ARMH3, ASCL2, ATF2, B3GALT1, BLTP1, BPY2, CA7, CACNA1E,
CACNA1F, CACNA1G, CAPN10, CAPN11, CASS4, CD63, CDC14A, CDC37, CDK6, CDKN2A-AS1, CEBPZ, CFAP68, CFTR, CHRNB4, CLEC16A, CLN8, CNOT4, COL4A3, COX4I1, CREBBP, CRHR2, CRISP1, CSF1, CTNNA3, CYLC1,
CYP2U1, CYSLTR1, DAPK2, DCHS2, DDX27, DGUOK, DHX38, DKFZP434C153, DLX6, DNAJB12, DNAJC2, DOCK6, DRD3, EDDM3A, EHMT1, EIF1, ELF4, ENTPD4, EPM2A, ERC2-IT1, ESS2, FAM53C, FEZF2, FGF18, FNDC8,
FOXI1, GABRG3, GAN, GARNL3, GDNF, GJC1, GLRA1, GPR153, GPX5, GRM7, GRM8, GSG1, GTPBP1, H2AC15, HERC4, HES2, HEXA-AS1, HOXA2, HOXA6, HOXB8, HTR1D, HTR7, HTR7P1, HYAL4, IDS,
IFNA6, IL36R, IL37, IMPG1, IRS4, JMJD6, KDM4A, KDM8, KIR3DX1, KLHL12, KLHL18, KNL1, KPNA5, KRT35, KRTAP2-4, KXD1, L3MBTL1, LAMB4, LATS1, LINC00588, LOC100129648, LOC100130741, LOC100131298, LOC100507164, LOC51145,
LOC729799, LPAR4, LUZP1, LZTS1, MAG, MAGEB3, MAGI1, MAP3K13, MAP3K9, MAPK1IP1L, MARK2, MC3R, MCF2, MGAT3, MIP, MKRN3, MOCS3, MORC1, MR1, MTNR1A, MTSS2, MUL1, MUSK, MYH15, MYT1L,
N4BP1, NABP1, NAG18, NAT9, NCOA2, NECTIN1, NF2, NPBWR2, NPHP1, NPVF, NRAP, NTN1, NXPE4, OPRM1, OR1F2P, OR2B2, OR2F1, OSBPL7, OTOF, PACC1, PAPOLG, PATJ, PBOV1, PDAP1, PDE6A,
PDE6H, PDE7B, PHB1, PHF3, PI4K2A, PIWIL1, PKD2L2, PKNOX1, PLA2R1, PLEKHG3, PMS2P4, POFUT2, POLR2C, POU6F2, PPP4R2, PRKCE, PRKCQ, PSME3IP1, PTPN11, PTPN21, PTPN9, R3HCC1L, RAB35, RAB40B, RAPGEF2,
RBM15, RBMXL2, REXO4, RFPL3S, RFX3, RHOC, RNF2, RNF25, RNF6, ROBO3, RPL10, RPL15, RPL28, RPL3, RPL7, RPS2, RPS3, RPSA, RRN3P1, RXFP3, SAMD4A, SEMA3D, SERPINB10, SETD2, SHCBP1L,
SIK2, SIRT4, SLC12A4, SLC14A2, SLC6A2, SMAD6, SMPDL3B, SMURF1, SNIP1, SNX16, SOS2, SPRED2, ST14, ST8SIA2, STAMBPL1, STEEP1, SYCP1, TACR1, TAF13, TAF7L, TBC1D22B, TBPL1, TCP10L, TEF, THPO,
TIGD6, TLX3, TM9SF3, TMC7, TNFRSF10D, TNKS, TNNI3K, TNR, TOP3B, TRAPPC3, TRPC3, TRPM6, TSKS, TSPY1, UBE3A, UBR4, UBTD1, URB1, USP53, USP7, VAC14, VAV2, VCPIP1, VENTXP1, VHL,
VWA7, WNT1, WWP2, ZBED4, ZBTB17, ZBTB33, ZC2HC1C, ZKSCAN5, ZNF132, ZNF174, ZNF208, ZNF254, ZNF263, ZNF324, ZNF324B, ZNF407, ZNF41, ZNF518A, ZNF549, ZNF614, ZNF711, ZNF778, ZNF780B, ZPR1P1, ZXDB

Down-regulated or lower (300):
AAR2, ABHD10, ACOX3, ACTR1B, ADAMTS6, ADRA2B, AKAP6, AKR7A2, AMN, ANKRD26, AP1B1, APOL5, ARHGAP1, ARMC6, ASIP, ATF6B, ATG10, ATP9B, B3GNT4, BAIAP3, BAZ1B, BCAT2, BRF1, C13ORF41, C14ORF56,
C1orf159, CA5A, CACNG5, CCDC106, CCDC33, CCHCR1, CCL16, CD101, CD28, CD300C, CDC25C, CEP72, CGREF1, CHRM5, CHRNA2, CIAO1, CLDN14, COG2, COLQ, COPS4, COQ3, COQ6, CPS1-IT1, CRHR1, CRK,
CSDC2, CSF2RA, CYB561, CYP2D6, DNAI1, DNAI2, DNM1, DSCR4, DXO, EEF1A1, EFCAB11, ELK4, ENOPH1, EPB41L5, EPN1, ERBB2, ERCC4, ERP29, EVX1, EXOSC9, FAM66D, FAM76A, FARS2, FASTK, FBXW10B,
FGF16, FGF6, FOXP3, FRMD8, FSHR, FSTL4, FUT5, G6PC2, GALK1, GALK2, GCDH, GCFC2, GFM1, GIPR, GJD2, GMPPB, GNRHR, GOLGA2P5, GP6, GPAA1, GPATCH4, GPLD1, GPR31, GRIN2B, GVINP1,
HAUS5, HCG4B, HECW1, HFE, HGH1, HLTF, HNF1A, HNF4A, HOXD9, HRH3, HS3ST1, HSD17B14, HSD3B1, HSPB1, HSPBP1, HTR6, ICE2, IFNA10, IFNA14, IFNA16, IFNA7, IGHG1, IL17RC, IL1RAPL2, IL21,
IL22, IL33R, IMPG2, INPP5K, IQSEC2, IRAK4, IRF5, JRK, KCNA1, KCNA4, KCNAB3, KCNH1, KCNJ14, KCNJ5, KIAA0319, KIAA0509, KIF25, KIR2DL1, KIR2DL3, KRT32, KRT83, KRTAP5-9, KYAT1, L2HGDH, LCOR,
LGI2, LINC00652, LINS1, LMAN1L, LMF2, LOC100131532, LOC100288594, LOC79999, LY6G5C, MAGOH2P, MAP2K5, MASP1, MC2R, METRN, MIF, MOS, MPP3, MRPL39, MTARC2, MTHFR, N4BP2L2-IT2, NAAA, NAGA, NAGLU, NCKIPSD,
NCR3, NECAB2, NEU3, NHERF4, NOS1, NPFFR1, NUDT7, OCEL1, OCLM, ODAD2, ONECUT1, OR12D3, OR1A1, OR1G1, OR2S2, OR5I1, OR7E24, OSGEPL1, OTUD7B, PARP2, PCCB, PCDHB12, PCDHB8, PCDHGA1, PDZD7,
PEX10, PEX11A, PHF8, PIDD1, PIGO, PIGQ, PIK3R2, PIWIL2, PKLR, PLCB2, PNP, POU6F1, PRAMEF12, PRKAA2, PRKACA, PRKACG, PROZ, PTGIR, RCE1, RECQL5, RGSL1, RPA1, RPL11, RPL18, RPL19,
RPL23A, RPL24, RPL37, RPL41, RPL7A, RPN1, RPS10, RPS13, RPS15, RPS18, RPS4X, RPS6, RRH, RSPH14, SEMA6B, SHARPIN, SIGLEC7, SIGLEC8, SIRT3, SIRT5, SLC12A9, SLC22A2, SLC25A11, SLC34A1, SLC49A3,
SLC5A5, SLC66A3, SMAD9, SMG6, SNX15, SPOUT1, SPPL2B, SSX7, SUMO4, TAB1, TAS2R1, TAS2R16, TBC1D22A, TBL1Y, TBX4, TCL6, TEX13B, TFAP4, THEM6, THTPA, TIAM2, TMEM121, TMEM161A, TMEM223, TMEM8B,
TRADD, TRAIP, TRAPPC9, TTC12, TTC13, TTC31, TTC38, TUBA1B, TULP2, TXNDC9, TXNRD2, UBE3C, UEVLD, ULK4, USP19, WNT8B, WRAP53, YIF1B, ZCCHC4, ZNF212, ZNF221, ZNF287, ZNF44, ZNF76, ZP2

Gene set: TBK1 knockdown 96h MCF7
